Organism: Homo sapiens
Source: Enrichr library L1000 Kinase and GPCR Perturbations
Set type: genes differentially expressed after knockdown, knockout, mutation or overexpression of the named gene
Resource: https://clue.io/

Up-regulated or higher (300):
AANAT, ABHD6, ABO, ACKR5, ACOT7, ACSM5, ADGRL1, ADRB2, AGRP, ALCAM, ALDOC, AMBN, AMBRA1, ANKMY2, ANP32B, APOOL, ARHGAP15, ARHGAP24, ARID4A, ARID5B, ASTE1, ATG9A, ATP5MC3, ATP5MJ, AURKC,
AZIN1, BBC3, BBOX1, BCR, BIN3-IT1, BMAL2, BORCS6, BPTF, BRAF, BTN2A1, C11orf16, CABP5, CAPN2, CBLB, CBLN1, CBY1, CD2, CDC40, CDH18, CDK11A, CDKL3, CFI, CHRD, CLBA1, CLCN7,
COLEC12, CPSF7, CPVL, CRAT, CRTAM, CRYBB2P1, CRYL1, CT62, CTLA4, CTRL, CXCR3, DEGS1, DENND1C, DGAT1, DGCR11, DLX2, DNAJB12, DNAJC15, DNAL4, DNM1, DOCK6, DPY19L4, DSCC1, DVL3, EAPP,
EFCAB14, EIPR1, EMC9, ERI2, FAAH, FAM110D, FAM76A, FASTKD4, FBXL15, FBXO42, FKBP14, FMR1, FRAT1, FRS3, FYCO1, GFER, GFOD1, GNAI1, GNAO1, GOLGA1, GOLGA6A, GOLIM4, GP1BB, GPER1, GRM1,
GRM5, GSTZ1, GTF2H1, GYG1, H2AC15, H2AC16, H4C2, HACL2, HADHA, HDAC4, HDGFL3, HFE, HGC6.3, HNF1B, HNRNPH3, HOXA3, HPCAL4, HS1BP3, HSD17B1, HSF2BP, HSPG2, HUWE1, IBTK, IGFALS, IL16,
IMP4, INPP5K, INSIG1, IPO8, IQGAP1, IRF2BP1, IST1, ITGAX, KCNC3, KCNIP1, KCNIP2, KDM5A, KIAA1549L, KIF3B, KIR2DL2, KLHL26, KRT83, L2HGDH, LIPE, LMF2, LOC157562, LOC339290, LPGAT1, LRRC61, LSM2,
LTA, MAMLD1, MAP1A, MAP2K5, MAP4, MAP4K1, MARF1, MAS1, MCC, MED8, MEGF8, MINAR1, MINK1, MKRN3, MOK, MRTFA, MT1E, MT1G, MT1X, MT2A, MTF2, MTFR1, MTHFD2, MTSS2, N4BP3,
NCAM2, NDUFAB1, NDUFB8, NEMF, NFATC3, NHP2, NIPAL2, NSMCE4A, NT5DC3, OCEL1, OGA, OMG, OR5I1, PAK3, PCDHGC3, PDCD6, PDE11A, PDE1B, PEAK1, PEX11A, PEX5, PFKFB2, PHGDH, PHYHIP, PIK3R3,
PITX2, PKLR, PLEKHO2, PLSCR1, POF1B, POLH, PRKAG2, PRKD1, PRR7, PRRC2C, PSMD1, PSME3IP1, PTCD3, PTCH2, QSER1, RAB40C, RASGRP2, RFPL3, RGS7, RMI1, RNF126, RNF39, RNLS, RPL18, RPL22,
RPS13, RPS19, RRP7A, RUNX2, RXRB, SASH3, SCP2, SEC63, SEPTIN4, SETD2, SH2D1A, SIRT7, SIX5, SKIC3, SLA, SLC1A4, SLC20A2, SLC35H1, SLC6A5, SMPD3, SNAP91, SNRNP70, SNU13, SSRP1, STAM2,
STOM, STOML1, STRN3, STX7, SUB1, SULT1E1, SUPT20H, SUSD5, TACR1, TCAF1, TECR, TFPT, THRB, TIMM22, TMPRSS15, TMPRSS2, TNFSF10, TNPO3, TNS1, TNS4, TOM1L2, TOX4, TRAPPC6A, TRMU, TRPV5,
TSC22D4, TUB, UBE2W, UBFD1, UBXN1, UBXN2B, UBXN7, ULBP1, VAX2, VPS28, VPS45, VSIG4, WAC, WDR59, WDTC1, WNT8B, ZBTB7A, ZC2HC1C, ZFPL1, ZKSCAN3, ZMYM3, ZNF14, ZNF16, ZNF263, ZNF609

Down-regulated or lower (300):
A4GALT, ABCC10, ABT1, ADAM11, ADAM7, ADAMTSL4, ADH7, AGFG2, AMN, AMOT, AP4E1, APOH, APOL5, ATF4, ATN1, AVPR1A, BAK1, BAZ2A, CALY, CBL, CCR10, CD3E, CELA3B, CENPT, CEP135,
CEP76, CHAT, CHERP, CIITA, CLCNKB, CLDN14, CLN5, CLUL1, CNOT9, CNTLN, COA1, COA7, COQ8B, CPA1, CPLX2, CRB1, CRHR1, CRISP1, CRYBA1, CRYBA2, CSRNP3, CT55, CYP4A22, DDX19A, DDX47,
DELEC1, DHX15, DIRAS2, DLC1, DPH2, DPY19L1P1, DTL, DYNC1LI1, ECH1, EDDM3A, EDDM3B, EEF1E1, EFCC1, EIF3F, EIF4G2, ELOA2, EMILIN2, EPPIN, ERCC4, ERN1, EXO1, EXOSC1, EXOSC7, EXPH5, EXTL3,
F2RL3, FASTKD2, FBLN2, FETUB, FLJ21369, FOXN3-AS2, FRMD1, FSHR, FSTL4, GAD2, GAPDH, GARNL3, GIP, GLI2, GLRA1, GNAT3, GNGT1, GP5, GPR132, GPR173, GPR45, GPR75, GSK3A, GSTA3, GSTM2,
H2AP, H3-4, HMHB1, HOXB5, HOXB8, HR44, HSD17B11, HTR1B, HTR3B, HYAL3, IFNA1, IFNAR2, IGHG1, IGHMBP2, IGHV5-78, IHH, IL25, IL37, ILRUN, INSL3, IPO5, ITGB3, IVNS1ABP, JPT2, KBTBD4,
KCNB2, KCNQ4, KCNV2, KDM3A, KDM4D, KHDC1L, KIAA1654, KRT35, KRT37, KRT76, KRTAP4-7, KRTAP5-8, KRTAP5-9, LAMB4, LCK, LEP, LGALS8, LINC00328, LINC01558, LOC400084, LRIT1, MAFK, MAGEB4, MAK, MAP2K4,
MAPK13, MAPK4, MAPKAPK2, MCHR1, MEPE, METTL13, MST1R, MTHFR, MUC5B, MUC7, MYEF2, MYO3A, N4BP1, N4BP2L2-IT2, NCSTN, NEIL1, NOL10, NOP14-AS1, NOTCH1, NPY2R, NSFL1C, NSUN6, NT5C, OAZ2, OCLM,
OCM2, ONECUT1, OPN1SW, OPRM1, OR1G1, OR7E19P, PAPOLB, PAQR4, PARD6B, PAX3, PBOV1, PCIF1, PDC, PDE6B, PDE6G, PDLIM7, PDYN, PEF1, PFDN6, PIAS3, PITPNM3, PLA2G2E, PML, PNLIP, PNMA2,
POLE3, POLR1C, POLR2J, PPIAL4A, PPP1R37, PRB3, PRICKLE3, PRMT2IP, PRRG2, PSMB4, PTPN12, QTRT2, RAB15, RAMP3, RHOBTB2, RINT1, RNF185, ROR1, RP2, RPF1, RPL13P5, RPL19, RPL24, RPL27, RPL7,
RPL9, RPS10, RPS2, RPS3A, RRAGD, RUNDC3A, S100G, SAA3P, SAE1, SCLY, SCN11A, SCN3A, SCRT1, SCT, SCUBE3, SDHC, SERPING1, SH2D3A, SH3BGR, SH3GL3, SIAH1, SLC10A3, SLC16A3, SLC22A14, SLC35F6,
SLC9A3, SMAD5-AS1, SMG7-AS1, SNTA1, SOHLH2, SP2, SPANXC, SPATA6L, SPIDR, SPMAP2, SPRING1, SPTA1, SPTBN5, SRPRA, SRY, STX3, TAF6L, TAFAZZIN, TAS2R14, TCF3, TEC, TGM1, THAP7, TINF2, TMF1,
TP53AIP1, TRAV8-3, TRPC5, TRRAP, TSC22D3, TSPAN2, TTLL4, UFD1, USP11, USP22, USP27X, UTP25, XRCC6, ZCCHC4, ZFR2, ZFY, ZNF205-AS1, ZNF257, ZNF35, ZNF440, ZNF749, ZNF75D, ZNF79, ZNF814, ZSCAN32

Gene set: KCNJ11 knockdown 96h HT29
